Gene set: Doxorubicin (hydrochloride)_SW1417
Species: Homo sapiens
Database: Harmonizome dataset Tahoe Therapeutics Tahoe 100M Perturbation Atlas
Description: Doxorubicin (hydrochloride) perturbation in SW1417 cell line (Tahoe Therapeutics)
Set type: drug perturbation
Association: gene-drug perturbation associations by differential expression of gene following drug perturbation
Measurement: gene expression by RNA-seq

Increased expression (100):
- PPP1R15A (protein phosphatase 1 regulatory subunit 15A)
- ABTB2 (ankyrin repeat and BTB domain containing 2)
- POLR2A (RNA polymerase II subunit A)
- EEF2 (eukaryotic translation elongation factor 2)
- PCBP2 (poly(rC) binding protein 2)
- GLS2 (glutaminase 2)
- FLNA (filamin A)
- APLP2 (amyloid beta precursor like protein 2)
- PLEC (plectin)
- HSP90AB1 (heat shock protein 90 alpha family class B member 1)
- HUWE1 (HECT, UBA and WWE domain containing E3 ubiquitin protein ligase 1)
- YAP1 (Yes1 associated transcriptional regulator)
- ZSWIM6 (zinc finger SWIM-type containing 6)
- HIVEP2 (HIVEP zinc finger 2)
- HSPA8 (heat shock protein family A (Hsp70) member 8)
- DSPP (dentin sialophosphoprotein)
- MYH9 (myosin heavy chain 9)
- SMAD3 (SMAD family member 3)
- ARHGAP26 (Rho GTPase activating protein 26)
- HNRNPA2B1 (heterogeneous nuclear ribonucleoprotein A2/B1)
- GPHN (gephyrin)
- VCL (vinculin)
- KHDRBS3 (KH RNA binding domain containing, signal transduction associated 3)
- UBAP2 (ubiquitin associated protein 2)
- CCNL1 (cyclin L1)
- EEF1A1 (eukaryotic translation elongation factor 1 alpha 1)
- CEMIP2 (cell migration inducing hyaluronidase 2)
- HSP90AA1 (heat shock protein 90 alpha family class A member 1)
- TUFT1 (tuftelin 1)
- DNAJC5 (DnaJ heat shock protein family (Hsp40) member C5)
- KDM6A (lysine demethylase 6A)
- SLC2A1 (solute carrier family 2 member 1)
- RNF213 (ring finger protein 213)
- SEMA3B (semaphorin 3B)
- EPB41L2 (erythrocyte membrane protein band 4.1 like 2)
- EIF4G2 (eukaryotic translation initiation factor 4 gamma 2)
- PRKCA (protein kinase C alpha)
- DOCK4 (dedicator of cytokinesis 4)
- EEF1G (eukaryotic translation elongation factor 1 gamma)
- INTS6 (integrator complex subunit 6)
- NPTN (neuroplastin)
- KPNA4 (karyopherin subunit alpha 4)
- MYO10 (myosin X)
- NDRG1 (N-myc downstream regulated 1)
- CTNNB1 (catenin beta 1)
- PTPRK (protein tyrosine phosphatase receptor type K)
- CTNNA2 (catenin alpha 2)
- PIK3R3 (phosphoinositide-3-kinase regulatory subunit 3)
- ARHGEF12 (Rho guanine nucleotide exchange factor 12)
- HNRNPA1 (heterogeneous nuclear ribonucleoprotein A1)
- EZH2 (enhancer of zeste 2 polycomb repressive complex 2 subunit)
- PPP6R3 (protein phosphatase 6 regulatory subunit 3)
- DIAPH1 (diaphanous related formin 1)
- ARID1B (AT-rich interaction domain 1B)
- HELLS (helicase, lymphoid specific)
- EIF4G1 (eukaryotic translation initiation factor 4 gamma 1)
- SHB (SH2 domain containing adaptor protein B)
- OGT (O-linked N-acetylglucosamine (GlcNAc) transferase)
- USP9X (ubiquitin specific peptidase 9 X-linked)
- PARD3B (par-3 family cell polarity regulator beta)
- SLC12A2 (solute carrier family 12 member 2)
- WNK1 (WNK lysine deficient protein kinase 1)
- YWHAG (tyrosine 3-monooxygenase/tryptophan 5-monooxygenase activation protein gamma)
- RPL3 (ribosomal protein L3)
- NFE2L1 (NFE2 like bZIP transcription factor 1)
- PDLIM5 (PDZ and LIM domain 5)
- KIAA1671 (KIAA1671)
- TGFBI (transforming growth factor beta induced)
- RPSA (ribosomal protein SA)
- RCOR1 (REST corepressor 1)
- EPHA4 (EPH receptor A4)
- VMP1 (vacuole membrane protein 1)
- FXR1 (FMR1 autosomal homolog 1)
- TBC1D8 (TBC1 domain family member 8)
- CNOT1 (CCR4-NOT transcription complex subunit 1)
- ZNF638 (zinc finger protein 638)
- VEGFA (vascular endothelial growth factor A)
- HNRNPM (heterogeneous nuclear ribonucleoprotein M)
- ATL2 (atlastin GTPase 2)
- TPM3 (tropomyosin 3)
- TEAD1 (TEA domain transcription factor 1)
- SLCO4A1 (solute carrier organic anion transporter family member 4A1)
- MEF2A (myocyte enhancer factor 2A)
- PPME1 (protein phosphatase methylesterase 1)
- DDX5 (DEAD-box helicase 5)
- SLC4A7 (solute carrier family 4 member 7)
- ETNK1 (ethanolamine kinase 1)
- GATAD2A (GATA zinc finger domain containing 2A)
- LIMS1 (LIM zinc finger domain containing 1)
- FGD4 (FYVE, RhoGEF and PH domain containing 4)
- XPO1 (exportin 1)
- EPB41L5 (erythrocyte membrane protein band 4.1 like 5)
- EXT1 (exostosin glycosyltransferase 1)
- OLA1 (Obg like ATPase 1)
- MED13L (mediator complex subunit 13L)
- MYO5B (myosin VB)
- SPTAN1 (spectrin alpha, non-erythrocytic 1)
- AP3B2 (adaptor related protein complex 3 subunit beta 2)
- TAF4 (TATA-box binding protein associated factor 4)
- ARRDC3 (arrestin domain containing 3)

Decreased expression (100):
FTL, PTMA, TMSB10, GAPDH, GOLGA4, EHBP1, MAML2, H1-0, PABPC1, HSPA5, EZR, KRT18, MACC1, EIF1, DLG1, RPL35A, DCBLD2, ESYT2, RPS21, CDC42BPA, LOC102724023, ZMYND8, PPDPF, TPT1, SCD,
RPL18, RPL12, RPS13, IER3, GSTP1, SLC38A1, BCL2L1, S100A6, NF1, RPLP2, GARS1, CALM2, CD2AP, FRMD5, EPCAM, RPS19, NFAT5, RPL23, S100A9, RPL31, UBC, RPLP1, RPS5, RPL32, ARHGAP5,
PLAUR, SNTB1, RPL28, EPB41L1, KRT19, GFPT1, B2M, RPS27A, RSL1D1, RPS24, RPL8, GCC2, CMSS1, RPS3, HSP90B1, IFITM1, ARFGEF2, KDM7A, NIPBL, MX2, RPL19, COPB2, RAB1A, AHNAK, PARD3,
CALU, TMEM123, RPS25, ADNP, TAF1D, ACTG1, YWHAB, CST3, LOC112694756, GTF2IRD1, SVIL, PRELID2, SNX9, RPS14, CTDSPL, LDHA, KDM3A, PLSCR1, MYL12B, COPB1, PPARG, RPL36A, MYOF, IRF2BP2, RPL37A
